Set: AMER1
Organism: Homo sapiens
Source: Harmonizome dataset CM4AI KOLF21J CRISPRi Gene Perturbation Atlas
Set type: gene perturbation
Association: gene-gene perturbation associations by differential expression of gene A following perturbation of gene B
Measurement: gene expression by RNA-seq
APC membrane recruitment protein 1. The protein encoded by this gene upregulates trancriptional activation by the Wilms tumor protein and interacts with many other proteins, including CTNNB1, APC, AXIN1, and AXIN2. Defects in this gene are a cause of osteopathia striata with cranial sclerosis (OSCS). [provided by RefSeq, May 2010] (NCBI Entrez Gene Database, 139285)

Increased expression (248):
TBX20, PIRT, NHLH1, LPO, MYL10, TRIM15, PTH, KCNJ9, LRRIQ3, TBX3, ATP6V0D2, BHLHA9, RSPH4A, HAPLN2, TMEM236, CMTM1, GJA5, BTBD19, OCM, RPS21-DT, KLHDC1, CLXN, OPTC, C2orf78, MFAP5,
ADRA2A, FAM86B2, ITGAM, LITAFD, SCN2B, IGFL3, IZUMO3, GOT1L1, TAS2R30, ZNF98, PIGZ, DRGX, DLX4, RNF17, COL20A1, INHBB, CSRP3, NAPSA, KCNIP3, SEMA6A, ASB12, CD300A, CD209, EP300, GRIA2,
SKOR1, PEAR1, RASSF10, TNNI2, GMFG, PON1, DNASE1L2, TEX13B, PGAM2, GJB4, SP7, NFAM1, ISM2, CATSPERT, HBG2, KRT86, C20orf202, ACSL5, CCDC198, MIOX, TTR, WNT16, LTB4R2, UNC93A, OR10H3,
CATSPERH, OOSP4B, CFAP299, CCDC190, BNIP5, TMEM275, H1-6, ARX, GRAP, HNF1A, LRRC72, SCN10A, GAST, IRF5, DMP1, RHOXF2, KLHL33, OAS2, PCDHA8, CATSPER3, C1orf162, DMBX1, FRK, DDTL, ARHGAP15,
SBSN, NPFF, SLC9A4, RUNX3, ZNF575, SPSB1, TMEM121, CCL27, GPBAR1, MLC1, CYP1A1, BPI, RTN4RL1, TSKS, CIB4, TRIM55, DIAPH1, NELL1, PADI6, PCDHGA3, SHISA8, PATE1, SPATA31E1, LST1, RORC,
AKR1B15, PRSS55, MRLN, OXGR1, TNR, PRR15L, ACKR1, KLHL1, GAGE10, AMER3, C11orf91, AQP6, RP1, LYL1, TEKT2, MRC1, MYO1A, LYPD5, SEL1L2, SERPINB5, OPALIN, CLEC18A, DRC1, DRC7, TMEM255A,
PDK4, SPINK13, OR52N4, MMP12, GYS2, GTF2H3, PENK, PATE4, VPREB3, COL6A5, TF, ANKRD55, MEIG1, NRSN1, NYX, NR5A2, ERAP2, GAD2, TMEM31, MAS1, CASS4, RSPH10B2, BMF, VAT1L, KCNK10,
SAMD1, CBL, CCNK, JAKMIP2, CMSS1, STARD9, TBCA, SNW1, GBF1, PLOD2, IGIP, MDM2, SRGN, CLEC4G, LIF, COG3, ADA, DNAJC6, RUNDC1, GSTM3, CDH6, TNNC2, TOP1, KAT2B, NOS1AP,
CCDC125, LARGE1, NEBL, ITPR1, SRCIN1, CCDC149, TMLHE, ZFP64, CBY1, GNAT2, MTFP1, DPF3, CHCHD4, DENND6B, CDHR4, HAPSTR1, CCDC110, SPART, DNAJC8, ITPKB, UBXN2B, PFDN2, KRABD4, PPP4R3A, FDXR,
XNDC1N, TRIM28, PAPSS1, DNAJC5, ABI3BP, NQO2, ARL8A, LAMA1, AFF4, HAX1, FAM107B, VPS26B, TBL1XR1, PPWD1, LRRC8C, NSUN5, GMPR2, WSB1, DDX28, SHOC1, LYSMD3, ID3, KPNA2

Decreased expression (109):
SOX10, ECE2, CREG2, PCDHB10, PABPC4L, B3GALT2, BTBD6, FAM133A, HMCN1, EXOC1, CCDC25, IRF7, CYGB, TUBA3D, CCR6, APOA1, TRAF3IP3, PAG1, PCDHB4, SULT6B1, CCNB3, TUBB1, FUT3, C11orf87, CBX8,
S100Z, SCRT2, CXCL13, IKBIP, RGS4, CEBPZOS, BDKRB2, VSTM1, SYT15, FBXO40, CALHM2, PCDHGA2, SPATS1, B2M, NBPF20, CPN1, EXOSC4, ERBB4, MORN4, TXK, MYO15A, DENND1A, ISYNA1, TACC1, ZNF547,
KCNH7, SDK2, ZNF559, SDR39U1, ATXN7, NUDT17, UBC, ARC, ARL4A, NALF1, CDCP1, ZIM3, GSN, BUD31, KMT5A, LRRFIP1, STRIP1, EGLN1, STXBP5L, LYSMD2, BET1, N4BP2, MVK, CCDC159, LIG3,
PNRC1, BTBD17, FAM78A, SNTG2, KIFAP3, DCST2, CRACDL, TTLL9, TK1, NRK, CAMKMT, WDR90, LUC7L3, MRPL28, MOG, PSMA3, DDRGK1, EFCAB13, MICALL2, MAPK6, AMER1, H2AJ, H6PD, PMP22, GUCY1B1,
GHR, LGR6, GDPD3, GTF2A1L, MAT2B, TRPM4, TRIM44, NFE2L3, MME
